Gene list: K562 TGX-221 10NM 24H
Species: Homo sapiens
Database: Enrichr library Sciplex Drug Perturbation Signatures 2025
Set type: genes differentially expressed after treatment with a drug or compound
Resource: https://jaspar.elixir.no/

Up-regulated or higher (499):
AAK1, ABL1, ABO, ACAD10, ACSM3, ACTN4, ACTR3C, ACVR1, ADAR, AFF1, AGK, AGO3, AHNAK, ALDH1A2, ALKBH5, ANAPC7, ANK3, ANKRD28, ANKS1A, ANO10, ANP32A, ANTXR2, ANXA1, APTX, ARCN1,
ARHGEF12, ARID2, ARID4B, ARL15, ASH1L, ATF6, ATP2A2, ATP5MG, ATXN2, AVL9, BACH2, BAZ2A, BAZ2B, BBX, BCLAF1, BHLHE40, BMP2K, BPTF, BRD10, BRIP1, BTRC, CALM2, CAMSAP1, CANX, CARD11,
CASS4, CAVIN1, CBFA2T2, CCDC12, CCDC134, CCDC150, CCDC57, CCNL1, CD151, CD2AP, CD44, CD46, CD47, CD53, CDC16, CDC27, CDC42, CDH12, CDK5RAP1, CEP135, CERS2, CFAP20DC, CHD6, CHD7, CHD9,
CHIC2, CHORDC1, CHST11, CHSY1, CLIP2, CLTC, CLTCL1, CNKSR3, CNOT1, CNOT2, COMMD10, COPA, COPE, CRBN, CREB3L2, CREBBP, CSNK1A1, CSTPP1, CUL4A, CUL5, DAB2, DARS1, DCAF10, DCLRE1C, DCP1A,
DDB1, DFFA, DHCR7, DIAPH1, DLGAP3, DNAJC8, DNASE1, DNM2, DNPEP, DOCK8, DPM1, DPY19L1, DST, DYM, EEA1, EIF2S2, ELF2, ELP2, EMC3, ENSA, EPB41, EPS15, ERBIN, ERI1, FAM120A,
FAM178B, FAM234A, FAM53C, FAU, FBXL2, FBXL20, FBXO11, FBXO42, FBXO46, FBXW7, FLNA, FNBP1, FOXJ3, FRYL, FTH1, FTO, FUCA2, GAB2, GABRE, GABRG3, GALNT10, GATAD1, GDNF, GGNBP2, GLG1,
GMEB1, GNA11, GNA12, GNS, GOLM2, GRHPR, GSE1, GTF3C1, H2AC6, HBG1, HBG2, HELZ, HERC1, HERC4, HM13, HMBS, HMGXB4, HNRNPC, HNRNPD, HNRNPR, IARS1, ICA1, IGF2BP3, IGF2R, IGSF1,
IL17RA, ILRUN, INTS6, IPO7, ITCH, ITGA5, ITGB3BP, JUP, KANSL2, KCNMB3, KDM2A, KDM5C, KDM7A, KIAA0319L, KIAA0513, KIF2A, KLHDC10, KLHDC3, KMT2C, LAPTM4B, LATS1, LDB2, LDHA, LIN28B, LMNA,
LONP1, LRRC61, LRRC69, LRRFIP2, LUC7L, LYN, LYRM4, LYRM7, MAD1L1, MAML2, MAN1A1, MAP1B, MAP2K4, MAP3K11, MAP4K3, MAPK1, MAPKAPK2, MARCHF6, MAU2, MBNL1, MCL1, MCM7, MED13L, MED23, MED24,
METAP1, METTL16, METTL21A, MGME1, MIGA1, MKRN3, MLXIP, MOB3A, MOB3B, MOSMO, MRPL40, MRTFA, MTHFR, MTMR14, MYB, NAA15, NAA38, NACC1, NAMPT, NCKAP1, NCOR1, NELFCD, NFRKB, NIPBL, NLRP1,
NME3, NMU, NOP53, NOSTRIN, NPLOC4, NSMCE2, NT5DC2, NUB1, NUCB1, NUCB2, NUCKS1, NUFIP2, NUMB, NUP133, NUP62, OBI1, ODF2, OS9, OSBP, OSBPL2, OSBPL8, OSBPL9, OXNAD1, P2RX1, P4HA1,
PA2G4, PABPC1, PACS1, PAIP2, PARD3B, PARP1, PCDH9, PCDHB16, PCMTD1, PDCD6IP, PEAK1, PEX14, PFKFB4, PGPEP1, PHF21A, PHKB, PHTF2, PHYKPL, PICALM, PIK3C2A, PIK3CA, PIK3CB, PIP4K2A, PKM, PKP4,
PLD3, PLSCR1, POFUT1, POLDIP3, POLR2A, PPM1B, PPP1R10, PPP1R12B, PPP1R21, PPP2R5C, PRAME, PRKACB, PRKCA, PRKCI, PRMT2, PROC, PRPF40A, PRPF8, PSIP1, PSMA5, PSMD4, PSMD5, PSME3IP1, PSPC1, PTDSS1,
PTGES3, PTK2, PTPN4, PTPRB, PUM1, QKI, RAB22A, RAB2A, RAB3GAP1, RAB40C, RAB5A, RAB6A, RAB7A, RAB8B, RABGAP1, RAI14, RALA, RBM20, RBM39, REPS1, RHAG, RHOBTB3, RICTOR, RIOK3, RLF,
RNASEH1, RNF121, RNF145, RNF149, RNF168, RNF213, RNF217, RNGTT, RPRD1A, RPS14, RPS5, RPS6KA5, RSRC2, RTCA, RTN4, SBNO1, SCAF4, SEC24C, SEC63, SEPTIN6, SEPTIN7, SERP1, SERPINA2, SERPINB1, SETD5,
SIPA1L1, SIRAL2, SLC1A4, SLC20A2, SLC25A13, SLC25A17, SLCO2B1, SLMAP, SMAD5, SMARCC1, SMYD3, SNX13, SNX14, SNX29, SORCS1, SOX6, SPAG9, SPC24, SPTLC2, SSR2, ST3GAL2, ST8SIA6, STAM, STAT5B, STAU1,
STAU2, STIM1, STK17B, STRN, STX18, STX5, STXBP5, SUZ12, SYNRG, SZT2, TAC4, TACC1, TARS1, TBC1D14, TBC1D23, TBC1D5, TBL1XR1, TCF12, TCN1, TENM1, TET1, TFDP2, TFPI, TGDS, THOC7,
THSD4, TMEM116, TMEM117, TMEM135, TMOD1, TNFAIP8, TNFRSF1B, TNNT1, TNRC6B, TOR1AIP1, TP53BP1, TP63, TPMT, TRA2B, TRAPPC10, TRIM28, TRIM44, TRNAU1AP, TRPS1, TSPAN5, TTC17, TTC21B, TTF2, TUSC3, TUT4,
TXNDC11, UBAC2, UBAP1, UBE2B, UBE2D3, UBE2H, UBE2N, UBE3D, UBR2, UNC13D, UPF2, USP33, USP34, USP37, USP40, USP47, USP49, VCL, VPS26C, VPS35L, VPS41, VPS72, VWDE, WDFY3, WDR45B,
WDR70, WIPF2, WNK1, XPO1, XRCC6, YIPF2, ZBTB11, ZC3H13, ZC3H18, ZC3H6, ZC3HC1, ZER1, ZFAND6, ZFAT, ZFC3H1, ZFR, ZMYM4, ZNF146, ZNF207, ZNF398, ZNF451, ZNF609, ZNF638, ZNRF3

Down-regulated or lower (496):
KIF14 TCF3 TRAP1 NIPSNAP2 HSPB1 ENO1 PARVB SRRM2 MMS22L ZRANB3 PAPOLA HSPA9 SKI MAN2A1 TFCP2 UBE3C REEP3 SQSTM1 NCAM2 ZC3H8 EXOC1 TPI1 TMEM230 POFUT3 NOL9
IGF2BP1 ZDHHC14 DNA2 CENPP TSPAN14 SCAND3 KIDINS220 RABGAP1L XRCC5 MTR RPS2 IPO5 TRRAP CBX5 GMPR UBE4B TFRC TBCD RPS6KA3 ARFIP1 KPNB1 LPIN1 GALNT11 USP8 ARHGAP15
FUBP1 ATP2B4 R3HDM2 MTPN EPRS1 TANGO2 HMGB1 WTAP UBE2R2 SRBD1 PARN MIA3 SLC2A3 TASOR2 CLHC1 BIRC6 NT5DC1 TRIM56 TUBB DDB2 AKIRIN1 NF2 NAPEPLD HSP90AA1 HNRNPA2B1
CTBP2 STAG2 FBXO17 FAM193A GATA1 ZYG11B EIF3B PPARGC1B ZNF804A ARHGAP11B MECP2 RNF111 LRRFIP1 ATP6V0A1 ASPM BRCA1 MAP3K14 SMARCA4 NPC1 PPP2R2D RNF216 WDTC1 HOMER1 GFPT1 CMTM4
CYP20A1 ST3GAL3 TOP2A CUX1 MBOAT7 NCOA4 RHEB SLC1A5 ZHX3 ARPC1B STX2 GNB1 ZNF75A OSBPL3 HUWE1 ARL13B ESRRA MCU ENOSF1 RDH11 SCAMP2 CMIP ATAD2 MKI67 LMBR1
NPM1 ETFA TGOLN2 NR2C1 FKBP5 LRPAP1 SYNCRIP BZW2 KCTD11 CEP85 DLAT CDCA2 EML4 SRPK2 DDX24 RAB11FIP1 XRCC2 HIRA YTHDF2 COMT PPP3CA GALNT5 AFG3L2 PUM3 TNRC18
QPCTL KNTC1 SHLD2 CDKAL1 HOMER2 TRUB2 CDC45 RBM15 MAPKBP1 NRF1 RPL31 TTBK2 ZNF124 TMCC1 LRP8 ABCC4 CYRIB RANGAP1 SEPTIN9 DKC1 ZC3H4 EPHB4 RERE GIGYF2 SFPQ
VMP1 LRIF1 ATG7 DNAJC5 SACK1H SLC7A11 CDK6 CAP1 SAFB GMDS SLC25A1 TBCE MECR BRD4 KPNA3 MBD4 SNX3 NEDD4 HIP1 SLC7A5 YES1 SPOP OIP5 JMJD1C MDH2
DMXL2 RPL11 MACC1 TMEM164 MRE11 CLASP2 B4GALT5 SRPK1 WDFY2 SCFD1 KRIT1 MOB1B TMEM181 ICE2 MAP3K5 HPS5 UGGT2 PLEKHA5 CEP295 ACSS2 CCDC174 CRK LRPPRC QRICH1 ECHDC1
IMMP2L MTCH2 RPS8 SGMS1 DEK ERGIC2 DROSHA ZNF407 RAB33B XPR1 SOD1 UBR3 MAP2K1 NIPA1 PRKDC MLLT10 SPG11 ERC1 GLUL PRDX5 POLR1B MARCHF7 CEP170 PRKCB CCSER2
PAFAH1B1 ZSCAN5A ZNF215 OLA1 MEIS2 ACIN1 CR1L POLE2 RPS3 ANKRD13C GPSM2 CCDC91 LDAH SLC6A8 MBD5 NDC1 BCOR AGAP3 KNL1 ATP6V0A2 NUP160 SH2B3 HACD3 CEBPZ CENPE
SCD SLC35B4 RPL23A R3HDM1 RPSA TGFBR1 MYO9B HDLBP RAI1 RBM14-RBM4 YWHAQ METTL15 CLASRP HECTD1 CALN1 ZRANB2 ARHGAP6 FGF13 GART ZNF282 VKORC1L1 DTL MCF2L2 EP400 ORC5
RPL28 PCSK7 ARHGAP24 RPL27A ABHD2 VRK2 PDE8A EHBP1L1 COA1 RPS16 TANK ANXA7 YDJC POLK VPS39 TRIM24 ADGRV1 KRT8 STT3A NETO2 SLC38A1 AP1G1 VRK3 DHDDS PSMD2
RHOH NUP153 PLCB1 NUSAP1 TNPO3 MDM2 DNAJC2 NSRP1 ERCC8 DHFR RNF115 FASTKD1 BSG NR6A1 UBTF DIAPH3 AP2B1 PPP6R2 RFC2 XRCC4 UQCC1 NAA50 CPSF6 CDK13 ENOX2
LSG1 SMCHD1 CRPPA UBXN4 AGPS RELN VTI1A PUS7 LIMK1 HPRT1 TRAF3 TAF1D GNL2 SMG1 GPHN BRAF SQLE PTRH2 COX8A MDN1 RREB1 CAB39 TBL1X RNF215 LIN9
PITRM1 KAZN CALR NR3C1 PTPN2 TNPO1 CCNY PLCD1 RPS7 MAPK14 FAM171A1 ZNF83 SPTBN1 TNPO2 SPPL3 DOCK2 ADCY7 DDX46 WRN NUP214 NDUFV1 SIPA1L3 RANBP1 HCFC1 RORA
ANKRD11 HBA1 RCC1 NIN TELO2 NLK DTNBP1 TMED10 NOL10 ANK1 STRN3 CDK5RAP2 CHCHD3 FDPS CDC123 AGFG1 SLF2 NAA25 CAPN2 P4HB RPS18 MBOAT1 PDIA3 RAN KARS1
NARS2 AP3M1 CLNS1A HSP90B1 RPL30 CHAF1A HNRNPU GPATCH8 GDI2 ABCA7 PWP1 CLIC1 SET CEP192 DDIT4 PIBF1 BAIAP2L1 CCT3 CHMP4B DMD STK24 N4BP2 MAPK8 POLR1A SUSD6
URB1 ABHD18 AKR1A1 YTHDF3 NFIB FRS2 PTPN7 USP15 STRBP CENPF SNRPA GNE PHACTR4 BLM PRIM2 VEGFB PHF20 APLP2 LIMA1 PLAGL1 RNFT2 PPP1R12A KSR1 AKAP9 CAPRIN1
SLC30A5 WASF2 FNIP2 AP3D1 RPLP0 DNAJC10 GAN TM2D1 GATAD2B MYO18B WWOX INO80 ANKIB1 ACBD6 EFTUD2 EIF4G2 BAZ1A ARHGAP17 CLSPN PRKAR2A ZFPM2
